Organism: Mus musculus
Source: Enrichr library RNAseq Automatic GEO Signatures Mouse
Set type: genes differentially expressed between conditions of a GEO RNA-seq study

Up-regulated or higher (248):
Gm9428, Cldn4, Gm29352, Speer1h, Gm21900, Rhox6, Gm8220, Gm17129, Esrp1, Spopfm3, Gm2128, Btbd35f28, Tex19.1, Gm17521, CH36-169F23.5, Obox4-ps20, Gm9379, Gm9602, Gm3159, Gm2866, Cd1d2, Gm21064, Gm21115, Spata31e2, Gm5929,
Gm7957, Gm6356, Dynlt1-ps1, Obox4-ps21, Zbed4-ps2, Gm28141, Gm21773, Gm17074, H2bc1, Gm9765, Obox4-ps38, Gm21139, Gm2951, Gm20825, Dppa4, Mki67, Gm20747, Gm28136, Gm33815, Mtrnr2l7, AC133103.1, Gm3242, Gm5641, Mroh2b, Dppa5a,
Gm21788, Gm29558, Gm3339, Gm20823, Gm15251, AC233742.1, Gm4726, Gm21746, Gm3182, Tmsb10, Ankrd1, Gm8334, Habp2, Vmn2r40, Obox4-ps36, Gm37619, Gm1988, Srsy, Muc21, Gm14819, Gm10273, Cdca5, Gm15252, Cd24a, Obox4-ps9,
Gm26746, Nepn, Cldn6, Gm14356, GM10800, Gm7945, Magea9, Gm10376, Gm3015, Rhox5, Gm8356, Gm17124, Gm9245, GM10717, Gm29528, Gm29586, GM10721, Gm17467, Obox4-ps31, Gm21454, Gm21882, Gm29377, 1700001F09Rik, Duxf2, Gm15257,
Gm7954, Speer4d, Gm4617, Fgf4, Ssty2, Gm6401, Krtap10-20, Wnt3a, Cyp3a11, RP24-313C11.3, Gm28700, Pramel60, GM10720, Gm4322, GM10801, Gm11735, Gm5591, Gm17208, Vmn2r-ps149, Dux, GM21732, Gm3149, Rpl14-ps1, Gm6605, Gm21820,
AC234645.1, Gm28956, Zfp1004, Pepf, Vmn2r38, RP24-351P7.4, Gm20821, Gm3278, Lars2, Gm14357, Pet117, Sprr2a1, Gm28990, AC133103.2, Gm21129, Gm20909, Gm21136, Gm17267, Pramel53, Speer4e2, Gm3269, GMCL1L, Serpinb9e, Gm20523, Krt14,
AC132444.1, Vmn2r-ps43, Gm29178, Vmn2r39, Gm3091, Gm3077, Gm15260, Speer2, Gm8138, GM10718, Gm28451, Isx, Trim60, Gm13276, Gm17577, Gm21943, Gm14352, Gm8752, Gm21560, Gm3727, Vmn2r-ps16, Gm15089, Kng1, GM10719, Gm29159,
Duxf3, Muc5ac, Ftl2-ps, AC202135.1, GM11237, Gm7247, Gm6866, Gm6019, Trap1a, B4galnt2, Gm10443, 8030474K03Rik, Vmn2r42, Pramel13, Gm28253, Gm28788, Gm10156, AC163611.1, Gm21292, Muc16, Ftl1-ps2, Gm21913, Sly, Gm28145, Trim61,
Top2a, Cyp3a41a, Speer1n, Rhox9, Lrr1, Gm15433, Gm20809, Luzp4, DUXF1, Gm6818, Gm12790, Gm26557, Gm7498, Mug3-ps, Gm17051, Btbd35f5, H2ac19, Alyreffm5, Gm8256, Btbd35f21, Srsx, Gm6394, Flg2, Msantd5f2, Ces1a,
Muc4, Gm21033, Gm13736, Hnf4a, Hnf1b, Gm17126, Duxf4, Eif1ad10, Magec2, Gm28969, Gm8094, Mid1, Gm20854, Gm6541, Obox4-ps19, Gm13228, Btbd35f11, Gm29474, 1700091H14Rik, Gm20803, Eif3s6-ps2, Spink5, Gm21870

Down-regulated or lower (250):
Cacnb4, Gria1, Hba-a2, Gas7, AC139131.1, Gpm6b, Gpr22, Nrsn1, Gm15772, Ca8, Gpr88, Mag, Nlgn1, Glul, Scn1a, Ncdn, Zkscan16, Nr3c1, Faim2, Cdh12, Ildr2, AC152063.15, Lnpep, Vtn, Cntnap1,
Fgf12, Gm4366, C1ql3, Reps2, Lrrk2, Camk4, Rgs7bp, Ndrg2, Syne1, Kcnd2, Ano3, Ngef, Scn8a, Grin2a, Lrrc7, Gucy1a2, Enpp2, Itpka, Hpcal4, Stxbp5l, Dlg2, Nalcn, Fgf14, Slc24a2, Icam5,
Gm4353, Trhde, Tuba4a, Cldn11, Zfp365, Adcy5, Mmd2, Hprt1, Kcnv1, Pcdh20, Hbb-bs, Mbp, Sv2b, Dock9, Ugt8a, Sft2d1rt, Gm4202, Acvr1c, Pacsin1, Ttr, Kcnt2, Mef2c, Ddn, Rgs5, Clstn3,
Grm1, Crebrf, Cap2, Arpp21, Apoe, Camkv, Dkk3, Pvalb, Lgi3, Scn1b, Cacna2d1, Slco1a4, Dnajc6, Kcna1, Ctss, Olfm3, Acsbg1, Omg, Aatk, Gm16042, Selenop, Pex5l, Gad2, Kcna2, Lyst,
Sphkap, Slc2a13, Dio2, Slc1a2, Sowaha, Scn2a, Arap2, Unc13c, Mal2, Eno2, Unc80, Prex2, Bcas1, Gpr37l1, GM20425, Pcsk1, Abcd2, Gabra6, Slc39a12, Cadps2, Camk2n1, Zfp1009, Dlgap1, Sprn, Snap25,
Rasgrp1, Vxn, Gvin1, Nap1l5, Cnp, Gabra1, Gm13303, Abca2, Trf, Gm13394, Abcb1a, Slc12a5, Csmd3, Vsnl1, Cyp2j9, Slc1a1, Trex1, Ptgds, Gatm, Diras2, Gpr158, Gabrb2, Gucy1b1, Ipcef1, Adarb1,
Prkcb, Pde8b, Sorl1, Ryr2, Ermn, Gm10039, Adcy1, Nrip3, Pde1a, Hcn1, Slc4a10, Cnksr2, Kcnh5, Septin4, Lrrtm2, Tasp1, Gria2, Hycc2, Calb1, Syt2, Plp1, Ttll7, Il1rapl1, Map1a, Cadm2,
Nebl, Apod, Adam22, Gabrg2, Abhd3, Or6c220-ps1, Rapgef4, Kcnc2, Dgkb, Lynx1, Htra1, Ppm1k, Atp2b2, Nr3c2, Tppp, Kcnj4, Pla2g7, Gria3, Rnf112, Itpr1, Vps13a, Slco1c1, Caln1, Dync1i1, Itih3,
Atp2b3, Lrp1b, Oxr1, Fut9, Rims1, Zbtb18, Slc4a4, Arfgef3, Frmpd4, Pura, Grm3, Hpca, Sirpa, Mobp, Aldoc, Kcnab1, Mctp1, Tspan2, Gda, Mmachc, Frrs1l, Plekhb1, Gm3257, Dock3, Nceh1,
Aqp4, Luzp2, Gm2026, Gabra4, Tef, Syt1, Snx13, Epha6, Vstm2a, Sparcl1, Klf9, Gm3198, Nr1d2, Plppr4, Scn2b, Gjb6, Pde2a, Kcnj3, Rasgef1a, Sptbn4, Mlc1, Cracdl, Tmem229a, Mal, Tlcd4

Set: Identify Originating Orphan Cgis GSE123951 3
Study: GSE123951
